Organism: Homo sapiens
Source: Harmonizome dataset LINCS L1000 CMAP Signatures of Differentially Expressed Genes for Small Molecules
Set type: small molecule perturbation
Association: gene-small molecule associations by differential expression of gene following small molecule perturbation
Measurement: gene expression by L1000 assay

Increased expression (57):
1060P11.3, ACAT2, ALDOC, ASNS, BASP1, BNIP3, BZW2, CBS, CEACAM6, CHAC1, CSRP1, CSTA, CXCL1, CXCL8, CYP51A1, DDIT4, DENND2D, DHCR24, EBP, FADS1, FCGR3B, FDFT1, GREM1, HCAR3, HMGCS1,
ID1, IDI1, INSIG1, ITPR3, KCNMA1, KRT14, LCN2, LDLR, LY75, LYZ, MME, MSMO1, PHGDH, PPL, QPCT, RGS4, ROBO1, S100A2, S100A8, S100A9, S100P, SC5D, SCD, SFN, SLC2A3,
SLPI, SPAG4, SPINT2, STC2, TNFAIP2, TRIM29, ZNF185

Decreased expression (29):
AGT, ANO1, ASRGL1, AUTS2, CAMK2N1, CTSH, EIF4G1, EMX2, FAM107A, FLRT3, GSTT1, HTRA1, LHX2, MAOB, MFAP2, MGP, NFIB, PBX1, PDZK1, PEG3, PHACTR2, SEC16A, SPOCK1, TACSTD2, TGFBR3,
TIMP3, TNFSF10, ZIC1, ZNF589

Gene set: BRD-K56277358_MGCD-265_PC3_24_h_10_um
